Gene set: CPC014 A549 6H-e3380-10.0
Species: Homo sapiens
Database: Enrichr library LINCS L1000 Chem Pert
Set type: genes differentially expressed after treatment with a drug or compound
Resource: https://clue.io/

Up-regulated or higher (85):
ACTB, ADCY9, ADGRE5, ADRA1A, AHNAK, ALDH7A1, APMAP, APOBEC3A, ARL4A, ATN1, ATP2B1, ATXN10, AURKA, BBS4, BNC2, BTD, C2CD2L, CA4, CA5BP1, CCHCR1, CD163, CDC14B, CDKN2A, CMAS, CNOT6,
COPE, CPNE6, CPOX, CPSF7, CREB3L1, CTSE, CYP1A2, DDIT4, DIPK2B, DNAI2, EAF2, EID1, ETV2, EXOG, FBXO24, GAPDH, GINS2, GNL3L, GNPAT, HAX1, HDAC6, HHLA1, IDUA, IFT81, IL12A,
IL16, IMPG1, ITCH, ITPR1, ITSN1, KBTBD2, KERA, LMO4, LSM14A, MTHFD2, MYO1F, NPAS2, NPR2, NR3C1, NUDT21, PCK2, PHC1, PLAAT2, PMEPA1, PPP1CA, PPP2R5D, PSG3, RAB3GAP2, RASGRF1, SIGLEC8,
SPICE1, TAF6, TAPBPL, TDRD3, TF, WASHC3, XK, ZBTB24, ZKSCAN5, ZNF821

Down-regulated or lower (84):
AASDHPPT, ABCG1, ALDH18A1, ANKRD12, ARID5B, ARTN, BIN1, CACNA1I, CASP3, CD7, CDHR1, CENPC, CENPM, CHIC2, CHL1, CLDN7, COPZ2, CPNE6, CRYBB1, CYB561, DBR1, DMP1, DNAJC4, DPF2, DPY19L2P2,
EGFR, EML3, ERG, EYA2, FBXO11, FDFT1, FPGS, GATA3, GFER, GNPDA1, HFE, HHEX, HINT1, HSPH1, IL17RC, KIF14, KNOP1, KXD1, MELK, NNT, NRAS, NUSAP1, OPLAH, OXCT1, PHKB,
PLXNA1, POLR1HASP, PRDX6, PSMA2, PSME2, PTK2B, PUM2, RAB3GAP1, RAI14, RFC2, RFPL2, RPL18, RRN3, RTN2, SGF29, SH3BP5, SMNDC1, TFDP1, UBR5, USP14, VCAN, XBP1, ZNF839, ZNF84, ZNF93,
ZNHIT1, ZNRF4, ZP2, ZPBP, ZRSR2, ZSCAN12, ZSCAN16, ZYX, ZZEF1
